# Mylk knockdown mouse GSE14525 sample 1888

Organism: Mus musculus
Source: Enrichr library Gene Perturbations from GEO
Set type: genes differentially expressed after knockdown, knockout, mutation or overexpression of the named gene
Resource: http://www.ncbi.nlm.nih.gov/geo/

Up-regulated or higher (303):
Zfp579, Dynlt2b, 9330156P08Rik, LOC552911, Evpl, AI646383, Dxz4, Snca, Gsta2, AA409289, Rbm20, 4732491K20Rik, Gnal, Clec16a, Ngp, Sh2d4a, Slc16a4, Prkag3, 5830407P18Rik, LOC433053, Crybg2, Usp37, Igkv9-120, Igkv6-23, Zfp101,
Myh7, Zer1, Cabin1, Scart1, A130004G11Rik, Nhsl2, Ltf, Gm36723, LOC102635290, Sord, Snhg11, Megf9, Chst8, Rhobtb1, Blnk, Myb, Tef, Esco1, Aldh3a1, Mctp1, Reno1, Fbxo32, C230011H18Rik, AU018466, Zfp994,
Krtap17-1, Igkv8-30, Jcad, Cdc6, Dzip1l, C77405, Ces1g, Mmp9, BC100530, Smarcd3, Gan, Akr1c19, D930050J11, Slc15a2, Mirlet7b, Lyl1, Mthfd1l, Lpin3, AI480624, Epop, Csf1, Pdpn, Nuak1, Kank2, Ndnf,
Adam33, Tmem181b-ps, Gm14434, Tnrc18, Slc43a2, Slco4c1, AI987944, 9430051O21Rik, Vezt, CML3, Igha, Ylpm1, Crebbp, Samd12, Slc7a11, C80889, Vps4b, Malat1, Prpf38b, Per2, D17Ertd165e, Alas2, 6720407P12Rik, Ciita, Gm8267,
Cebpg, Klra3, Ciart, Airn, Cntrl, 2610024D14Rik, Iglc3, Azgp1, LOC100504898, Lama4, Lrtm2, AW107722, Cys1, Mecr, Gm11346, Srp54b, Tada2a, D6Ertd160e, Tecrl, Snapc5, GM19913, Sh3rf2, LOC100045292, Il18rap, E230013L22Rik,
D4Ertd76e, Sybu, 5830485P09Rik, Irf2, D5Ertd163e, AI225934, Lmod2, Cyp2a5, Trgv3, Cep70, Dhcr7, Ndor1, Zbed6, A630001G21Rik, GM3426, A630057N01Rik, Arhgap20, Hba-a2, GM19729, Dab2ip, C77027, Nppa, Vnn3, 6820402A03Rik, Ddx60,
5830436I19RIK, Zfp626, D7Wsu130e, Lncpint, Gabpb2, Lrrk1, Eif4g1, D7Ertd558e, GM19827, 9330159M07Rik, Vps13b, D930017J03Rik, A330076H08Rik, Aff3, Tmem250, Ces1f, Gmip, Actb, Nnt, Fntb, Chd6, Plekhg5, Mmp8, 2900002J02Rik, C030044O21Rik,
Tnxb, Hlf, Mettl8, Cpt1c, Baz2a, Elp1, Aste1, C77673, Per3, 1700023H06Rik, Rasl10b, Marf1, Golm2, Zfp760, Adipor2, Abhd18, Ppp1r3d, Zfp69, 5330403D14Rik, Cd300lb, Pcp4l1, Zfx, Hjurp, Gsta1, Pisd-ps1,
Scara3, Spink5, Plekha6, Nlrc5, Dgkq, A230058F20Rik, A630035D09Rik, Cyp1a1, Elapor2, C80425, Gm3892, BC005685, Bdnf, Wipf3, Gm11827, Slc35c1, Stfa2l1, Tbrg3, D630036G22Rik, Mtr, Jchain, AI429363, Tsnaxip1, Klhdc8b, A130004G07RIK,
AA407787, Pstpip1, Slc7a5, Hdlbp, Tspan4, Megf11, Zfp503, Cfap46, Ngef, Atosa, 9430047G12Rik, 1810044D09Rik, Hbb-b1, Zfp469, 4833414E09Rik, Nckap1l, Dbp, Mid1, Muc16, Gria3, Dnmt1, Ammecr1, Lad1, C79946, Carns1,
Gm7536, Bpifa1, Acta1, Aass, AU020206, Klra8, Hspa1b, A730046G19Rik, Eppk1, AU022434, Zbtb7a, C78505, Hexd, Nck1, Iglc2, Adap2, Celsr1, Ighg, Gab3, Ovgp1, Golga1, Cdkn1b, H2-DMb2, AI845619, Kyat3,
2810428J06Rik, Fat3, 2900093K20Rik, Fam13a, Plec, 2610020P09Rik, 5031426D15Rik, Dnmt3a, Rcsd1, Pram1, Zbtb16, Cpeb1, Kcnk2, Atp13a4, D5Ertd579e, Hnrnpu, Dapk2, Mbnl1, 5430434F05Rik, Gli2, LOC100503888, Bach1, Sdc4, Scaper, Nup214,
Dusp7, Ccdc141, G530011O06Rik

Down-regulated or lower (297):
1110002L01Rik, 1700109H08Rik, 2010204K13Rik, 2610005L07Rik, 2900097C17RIK, 4833417J20Rik, 4930595D18Rik, 5033423O07Rik, 5033430I15Rik, 5230400M03Rik, 5430404G13Rik, 5730416O20RIK, 6820431F20Rik, 9230104K21Rik, 9430098F02Rik, 9530019H20Rik, A030007N12Rik, Abhd10, Ackr2, Acot1, Acsl4, Ada, Adamts4, Adcy8, Adipoq,
Adora2b, Ahcyl2, Alpl, Angptl4, Ankrd37, Aoc3, Apoc2, Apol8, Arf2, Arg1, Arl15, Atl2, B230303O12Rik, B830008J18RIK, B930012P20Rik, Batf, Bbs9, Bmal1, Brox, Cabcoco1, Carhsp1, Ccl9, Ccn5, Cd14, Cd209f,
Cd300ld, Cd300lg, Cd38, Cd59a, Cd68, Cdc42ep2, Cdkn1a, Cers3, Chil3, Cidec, Clca1, Clec4e, Clec4n, Clybl, Coa5, Coxfa4l2, Coxfa4l3, Cpeb4, Cradd, Creb3l1, Cxcl2, Cxcl5, Cyp26b1, Cyp2e1, Cyria,
Cyth1, D030041H20RIK, D10Ertd709e, D14Ertd725e, D18ERTD232E, D2Ertd640e, D9Ertd292e, Daam2, Dcdc2a, Dchs1, Dep1, Dio2, Dubr, Dyrk3, E2f7, Ear1, Ear12, Ear3, Ednra, Efhd1, Eln, Endou, Entpd1, Epha2, Ereg,
Fabp1, Fbln1, Fbxw10, Fcgr4, Fer, Fga, Fgf18, Fgfbp3, Fgg, Gdf15, Glt28d2, GM10047, Gm11783, Gm19990, Gm2223, Gm5879, GM7111, Gna14, Gorab, Gpr171, Gpr174, Gpr88, Gucy1a1, H2ac23, H2bc22,
H3c14, Hacd3, Has1, Heyl, Hilpda, Hmgcs2, Hyal1, Ide, Ifi27l2a, Ifna9, Ift22, Igf1, Igfbp3, Igkv15-103, IL1F9, Il1rn, Il6, Inhbb, Ints7, Iqcg, Itm2a, Kcne2, Kcne4, Kif26a, Klhdc1,
Klhl13, Klhl5, Kpna3, Leo1, Lin7c, Litaf, Lmnb1, LOC100045796, LOC552876, Lrp11, Lum, Mapk8ip1, Mat1a, Mbd1, Med27, Meox1, Mest, Met, Mfap5, Mkx, Mme, Mmp2, Mpzl1, Mr1, Mrpl50,
Ms4a8a, Msrb3, Myom1, Net1, Nfil3, Nfkbid, Npl, Npr3, Nr2f1, Nts, Nuak2, Oaf, Odad2, Nrp, Orai3, Pappa, Pard6g, Pdcd5-ps, Pde12, Pdgfrl, Pdk4, Pdlim5, Pi15, Pierce1, Pigx,
Pla2g12a, Pla2g15, Plcxd2, Pmvk, Podxl, Poln, Ppargc1a, Prkab1, Prkcg, Prxl2c, Ptar1, Ptgs2, Ptpn23, Ptx3, Rad52, Ramp3, Ranbp6, Rasd1, Rasl11a, Rel, Retn, Rfc4, Rnd3, Rnf125, Rnf141,
Rpl13a, Rrad, Rtl8c, Rtn2, S1pr3, Schip1, Sema4c, Serpina3c, Serpinb1a, Serpinh1, SIGLEC5, Sigmar1, Slc15a3, Slc16a6, Slc18a2, Slc26a4, Slc30a2, Slc35a3, Slc35a5, Slc38a4, Slc6a2, Slc8b1, Slco1c1, Slfn3, Smox,
Spon2, Sprr1a, Spry4, St7, Steep1, Stk33, Stk38l, Stmn2, Stom, Synj2bp, Tatdn2, Tbc1d8, Tceal1, Tekt4, Tfpi2, Tifa, Tmcc3, Tmem100, Tmem120a, Tmem252, Tmem33, Tmem45a, Tmem45b, Tmt1a3, Tnfsf9,
Tollip, Tpcn2, Trem1, Trim15, Trp53i11, Tshz1, Tspan9, Ttpa, Tubb2a-ps2, Twsg1, Ucp1, Upk1b, Vcam1, Vegfc, Vipr2, Vtn, Wfdc1, Wfdc17, Zfp449, Zfp868, Zfp979, Zmynd12

Study: GSE14525
